CPC014 HEPG2 6H-BRD-U25771771-10.0
Homo sapiens, Enrichr library LINCS L1000 Chem Pert

Set type: genes differentially expressed after treatment with a drug or compound
Resource: https://clue.io/

Up-regulated or higher (59):
- AASS (aminoadipate-semialdehyde synthase)
- ABCA1 (ATP binding cassette subfamily A member 1)
- ACO2 (aconitase 2)
- ADH5 (alcohol dehydrogenase 5 (class III), chi polypeptide)
- ANKRD10 (ankyrin repeat domain 10)
- APMAP (adipocyte plasma membrane associated protein)
- ARHGAP28 (Rho GTPase activating protein 28)
- ARIH1 (ariadne RBR E3 ubiquitin protein ligase 1)
- ATP5F1D (ATP synthase F1 subunit delta)
- ATP5MJ (ATP synthase membrane subunit j)
- AVP (arginine vasopressin)
- AZGP1 (alpha-2-glycoprotein 1, zinc-binding)
- C11orf71 (chromosome 11 open reading frame 71)
- C1orf35 (chromosome 1 open reading frame 35)
- CALU (calumenin)
- CBLL1 (Cbl proto-oncogene like 1)
- CCDC59 (coiled-coil domain containing 59)
- CCHCR1 (coiled-coil alpha-helical rod protein 1)
- CCL25 (C-C motif chemokine ligand 25)
- CDC14B (cell division cycle 14B)
- CEP76 (centrosomal protein 76)
- CLCN7 (Cl-/H+ antiporter 7)
- CPD (carboxypeptidase D)
- CYP51A1 (cytochrome P450 family 51 subfamily A member 1)
- DDX27 (DEAD-box helicase 27)
- ENPP1 (ectonucleotide pyrophosphatase/phosphodiesterase 1)
- FAM131B (family with sequence similarity 131 member B)
- FGA (fibrinogen alpha chain)
- FN1 (fibronectin 1)
- GZMH (granzyme H)
- HFE (homeostatic iron regulator)
- HLA-DRA (major histocompatibility complex, class II, DR alpha)
- HSPA1L (heat shock protein family A (Hsp70) member 1 like)
- HTR5A (5-hydroxytryptamine receptor 5A)
- INHBE (inhibin subunit beta E)
- ITIH3 (inter-alpha-trypsin inhibitor heavy chain 3)
- JAK3 (Janus kinase 3)
- JPT2 (Jupiter microtubule associated homolog 2)
- KIF5C (kinesin family member 5C)
- LAP3 (leucine aminopeptidase 3)
- LDOC1 (LDOC1 regulator of NFKB signaling)
- NEU2 (neuraminidase 2)
- NFATC3 (nuclear factor of activated T cells 3)
- NOX4 (NADPH oxidase 4)
- NPAS1 (neuronal PAS domain protein 1)
- NPHP4 (nephrocystin 4)
- PKP3 (plakophilin 3)
- PRCP (prolylcarboxypeptidase)
- PTPRF (protein tyrosine phosphatase receptor type F)
- RABL6 (RAB, member RAS oncogene family like 6)
- RFC5 (replication factor C subunit 5)
- RTN3 (reticulon 3)
- SPACA9 (sperm acrosome associated 9)
- TAX1BP1 (Tax1 binding protein 1)
- TBC1D1 (TBC1 domain family member 1)
- TLL2 (tolloid like 2)
- TM4SF1 (transmembrane 4 L six family member 1)
- TMEM230 (transmembrane protein 230)
- TP53BP1 (tumor protein p53 binding protein 1)

Down-regulated or lower (70):
ABCC6, ABCC8, ABCD1, ADAM5, ADK, ADM, ADRB3, ALX3, ASB1, ASCL1, ATP6V0E2, ATP6V1D, ATXN7L1, AURKA, BABAM2, BMAL1, CACNB1, CCL5, CD47, CD86, CDC16, CDC27, CDK5R1, CEACAM5, CHST5,
CLDN7, CLPP, CLUL1, CNOT4, COBLL1, COL5A1, CTNND1, CTTN, DAXX, DDR1, DHRS2, DYNC2LI1, EGFR, EGR1, EHMT1, EMX1, EPAS1, EPB41L1, FERMT1, FRMPD4, GDPD5, GFI1B, GID8, GMIP, HAT1,
HCG4B, HDAC6, HLA-DMA, HROB, IPO9, LINC01565, LSR, MAPKAPK5-AS1, MBOAT7, MICALL1, NCK2, OSER1, OXCT1, PLSCR1, QTGAL, RETREG2, SPEN, STAT5B, TARBP1, TIMM17B
